Set: ABL1 MUTANT HUMAN GSE45452 SAMPLE 1950
Species: Homo sapiens
Database: KEA3, kinase perturbations GEO library
Content: genes that change after a single kinase is perturbed (GEO study)

Genes (451):
ABCC3, ABI3, ACKR3, ACP3, ACTN1, ACVRL1, ADA, ADA2, ADAP1, ADAP2, ADGRG5, ADRB2, AIF1, AKNA, ALCAM, ALDH2, ALOX5AP, ANKRD33, ANXA3, ANXA5, AOAH, AP1S2, APBB1IP, AQP9, ARHGAP5,
ARHGAP9, ASCL2, ASGR1, ASGR2, ATP2B1-AS1, ATP8B4, AZU1, BASP1, BCL6, BPI, BST1, BTG2, BTLA, C1orf162, C1orf54, C1QB, C1QC, C5, CACNA2D3, CASP1, CBL, CCL3, CCL3L1, CCL3L3, CCR1,
CD14, CD163, CD1A, CD1B, CD1C, CD1D, CD1E, CD300LF, CD38, CD4, CD44, CD48, CD68, CD74, CD83, CD86, CD93, CDA, CDH17, CEACAM1, CEACAM6, CEACAM8, CEBPA, CEBPB, CEBPD,
CEBPE, CFD, CFP, CHST15, CIDEB, CLC, CLEC10A, CLEC11A, CLEC12A, CLEC1B, CLEC4A, CLEC5A, CLECL1, COL17A1, COLEC12, CORO1A, COTL1, CPA3, CPVL, CSF1R, CSF2RA, CSF3R, CST3, CST7, CTSA,
CTSB, CTSD, CTSG, CTSS, CTSZ, CUEDC1, CX3CR1, CXCL1, CXCL2, CXCL8, CXCR4, CYBA, CYBB, CYP1B1, CYP27A1, CYSLTR1, DAB2, DCANP1, DEFA1, DEFA1B, DEFA3, DEFA4, DENND3, DOCK10, DSC2,
DUSP1, EAF2, EFHD2, EGR2, ELANE, EMILIN2, EMP1, ENPP2, ENTPD1, EPB41L3, ETV6, EVL, F13A1, FAM107B, FAM43A, FBN2, FBP1, FCER1A, FCER1G, FCGR1A, FCGR1BP, FCGR2B, FCGRT, FCMR, FCN1,
FES, FGL2, FGR, FLI1, FLT3, FLVCR2, FNBP1, FOLR2, FOLR3, FOS, FOSB, FPR1, FUCA1, FUT4, FZD2, GAPT, GASK1B, GCA, GHRL, GIMAP4, GLIPR1, GLIPR2, GMFG, GP9, GPNMB,
GPR160, GPR18, GPR183, GPRIN3, GPX7, GRN, HAVCR2, HBEGF, HCK, HCP5, HCST, HK3, HLA-B, HLA-DMA, HLA-DMB, HLA-DOA, HLA-DPA1, HLA-DPB1, HLA-DQB1, HLA-DRA, HLA-DRB1, HLA-DRB3, HLA-DRB4, HLA-DRB5, HLA-DRB6,
HLA-E, HLA-H, HLX, HMOX1, HYAL3, ICAM3, IDH1, IDO1, IFI16, IFI30, IFNGR1, IGFBP2, IGFBP7, IGSF6, IL13RA1, IL17RA, IL1B, IL6, IMPA2, IRAK3, IRF8, ITGAL, ITGAM, ITGB2, ITM2C,
JAML, JCHAIN, JUN, JUNB, KBTBD11, KCTD12, KLF2, KLF4, KYNU, LAMP5, LAT2, LILRA2, LILRA3, LILRA5, LILRB3, LIPA, LITAF, LOC100129034, LOC100129550, LPAR6, LPXN, LRG1, LRMDA, LRP3, LRPAP1,
LST1, LTB, LTBR, LTC4S, LY86, LY96, LYZ, MACROH2A2, MAFB, MAN2B1, MANBA, MAP4K1, MARCHF1, MARCKS, MCEMP1, MCOLN2, MFSD1, MICAL1, MILR1, MIR223, MLKL, MMP7, MMP9, MNDA, MPO,
MS4A3, MS4A6A, MS4A7, MSRA, MSRB1, MTARC1, MTMR11, MYBPH, MYO1F, MYOF, NAGK, NAPSA, NAPSB, NCF1, NCF1C, NCF2, NFKBIA, NINJ1, NKG7, NLRP3, NOD2, NPC2, NRP1, OAF, OLFM4,
OPN3, OSCAR, OTULINL, P2RY8, PADI4, PALLD, PARM1, PARVG, PCNX1, PECAM1, PELI2, PGA5, PGLYRP1, PGM1, PILRA, PLA2G7, PLAC8, PLAU, PLBD1, PLCB2, PLEK, PLEKHG3, PLEKHO1, PLXDC2, PPBP,
PPFIBP2, PPM1F, PPM1M, PRAM1, PRCP, PRG3, PROK2, PRTN3, PSTPIP1, PTAFR, PTGER2, PTGER4, PYCARD, RAB31, RAB32, RASGRP2, RASGRP3, RCSD1, RETN, RGL1, RGL4, RGS1, RGS18, RGS2, RHOU,
RIN2, RNASE1, RNASE2, RNASE2CP, RNASE3, RNASE6, RRAGD, RXRA, S100A12, S100A8, S100A9, S100P, SAMHD1, SCARB2, SCIMP, SCN4B, SCPEP1, SELL, SEMA4A, SERPINA1, SERPINB10, SERPINB8, SERPINE2, SGSH, SHTN1,
SIGLEC10, SIGLEC14, SIRPA, SLA, SLAMF8, SLC15A3, SLC22A15, SLC22A16, SLC2A5, SLC2A6, SLC31A2, SLC44A1, SLC46A3, SLC49A4, SLC8B1, SLCO2B1, SLPI, SMCO4, SMIM14, SMIM24, SNTB1, SNX30, SORL1, SPI1, SPNS3,
SPP1, SPRY2, SRGN, ST3GAL6, STAB1, SULF2, SUSD3, SYK, TACSTD2, TAGAP, TARP, TBC1D10C, TBC1D2, TBC1D9, TBXAS1, TENT5A, TGFBI, THBS1, TIMP2, TLR4, TLR5, TLR7, TLR8, TMEM170B, TMEM51,
TMEM71, TNFRSF1A, TNFRSF1B, TNFSF13B, TNS3, TPP1, TPSAB1, TPSB2, TRIB1, TSPOAP1, TTC39C, TTYH3, TXNIP, TYROBP, UBL3, VCAN, VIM, VPREB1, VSIG4, VSIR, VSTM1, WAS, ZBTB46, ZFP36, ZNF467,
ZYX
